BRD-K25737009_-666_A673_6.0_h_40.0_um
Homo sapiens, Harmonizome dataset LINCS L1000 CMAP Signatures of Differentially Expressed Genes for Small Molecules

Set type: small molecule perturbation
Association: gene-small molecule associations by differential expression of gene following small molecule perturbation
Measurement: gene expression by L1000 assay

Increased expression (135):
- FOS (Fos proto-oncogene, AP-1 transcription factor subunit)
- HCAR3 (hydroxycarboxylic acid receptor 3)
- KLF2 (KLF transcription factor 2)
- ZNF331 (zinc finger protein 331)
- MZB1 (marginal zone B and B1 cell specific protein)
- TRA2A (transformer 2 alpha homolog)
- JUNB (JunB proto-oncogene, AP-1 transcription factor subunit)
- MMP1 (matrix metallopeptidase 1)
- KRT15 (keratin 15)
- CDKN1A (cyclin dependent kinase inhibitor 1A)
- PPP1R15A (protein phosphatase 1 regulatory subunit 15A)
- EPAS1 (endothelial PAS domain protein 1)
- FOXO1 (forkhead box O1)
- CHMP4A (charged multivesicular body protein 4A)
- SQSTM1 (sequestosome 1)
- SLC7A1 (solute carrier family 7 member 1)
- PLPP3 (phospholipid phosphatase 3)
- SRC (SRC proto-oncogene, non-receptor tyrosine kinase)
- XBP1 (X-box binding protein 1)
- GATA3 (GATA binding protein 3)
- SERPINB5 (serpin family B member 5)
- PMAIP1 (phorbol-12-myristate-13-acetate-induced protein 1)
- NR4A1 (nuclear receptor subfamily 4 group A member 1)
- PCK2 (phosphoenolpyruvate carboxykinase 2, mitochondrial)
- ARMCX3 (armadillo repeat containing X-linked 3)
- EIF1 (eukaryotic translation initiation factor 1)
- JUN (Jun proto-oncogene, AP-1 transcription factor subunit)
- N4BP2L2 (NEDD4 binding protein 2 like 2)
- NFKBIA (NFKB inhibitor alpha)
- PNRC1 (proline rich nuclear receptor coactivator 1)
- S100A6 (S100 calcium binding protein A6)
- RND3 (Rho family GTPase 3)
- ZFAND5 (zinc finger AN1-type containing 5)
- UBE2B (ubiquitin conjugating enzyme E2 B)
- IDO1 (indoleamine 2,3-dioxygenase 1)
- SFN (stratifin)
- SLC7A11 (solute carrier family 7 member 11)
- IGKV1-5 (immunoglobulin kappa variable 1-5)
- KLF6 (KLF transcription factor 6)
- CSTA (cystatin A)
- DDIT3 (DNA damage inducible transcript 3)
- EGFR (epidermal growth factor receptor)
- HSPA6 (heat shock protein family A (Hsp70) member 6)
- HSPA13 (heat shock protein family A (Hsp70) member 13)
- HSPA1A (heat shock protein family A (Hsp70) member 1A)
- GDF15 (growth differentiation factor 15)
- IER3 (immediate early response 3)
- TSC22D3 (TSC22 domain family member 3)
- CAV1 (caveolin 1)
- EGR1 (early growth response 1)
- AZGP1 (alpha-2-glycoprotein 1, zinc-binding)
- KRT5 (keratin 5)
- ZFP36 (ZFP36 zinc finger CCCH-type)
- S100A9 (S100 calcium binding protein A9)
- JCHAIN (joining chain of multimeric IgA and IgM)
- VEGFA (vascular endothelial growth factor A)
- LITAF (lipopolysaccharide induced TNF factor)
- MCL1 (MCL1 apoptosis regulator, BCL2 family member)
- INHBE (inhibin subunit beta E)
- IGL (immunoglobulin lambda locus)
- ADM (adrenomedullin)
- NIBAN1 (niban apoptosis regulator 1)
- NFIL3 (nuclear factor, interleukin 3 regulated)
- STC2 (stanniocalcin 2)
- S100A7 (S100 calcium binding protein A7)
- NEAT1 (nuclear paraspeckle assembly transcript 1)
- IER5 (immediate early response 5)
- DDX42 (DEAD-box helicase 42)
- PLA2G7 (phospholipase A2 group VII)
- HERPUD1 (homocysteine inducible ER protein with ubiquitin like domain 1)
- IGHM (immunoglobulin heavy constant mu)
- ATF3 (activating transcription factor 3)
- IGKV4-1 (immunoglobulin kappa variable 4-1)
- KRT23 (keratin 23)
- PLOD2 (procollagen-lysine,2-oxoglutarate 5-dioxygenase 2)
- IFRD1 (interferon related developmental regulator 1)
- BTG1 (BTG anti-proliferation factor 1)
- IGLJ3 (immunoglobulin lambda joining 3)
- KLF4 (KLF transcription factor 4)
- TUFT1 (tuftelin 1)
- DARS1 (aspartyl-tRNA synthetase 1)
- 1060P11.3
- CPA3 (carboxypeptidase A3)
- G0S2 (G0/G1 switch 2)
- CYP1B1 (cytochrome P450 family 1 subfamily B member 1)
- NTRK2 (neurotrophic receptor tyrosine kinase 2)
- SLC38A1 (solute carrier family 38 member 1)
- MAFF (MAF bZIP transcription factor F)
- KYNU (kynureninase)
- DKK1 (dickkopf Wnt signaling pathway inhibitor 1)
- CXCL13 (C-X-C motif chemokine ligand 13)
- CTH (cystathionine gamma-lyase)
- CEP15 (centrosomal protein 15)
- CDKN1B (cyclin dependent kinase inhibitor 1B)
- SLC35F2 (solute carrier family 35 member F2)
- MSMB (microseminoprotein beta)
- GADD45B (growth arrest and DNA damage inducible beta)
- NR4A2 (nuclear receptor subfamily 4 group A member 2)
- XIST (X inactive specific transcript)
- FOSB (FosB proto-oncogene, AP-1 transcription factor subunit)
- MBNL2 (muscleblind like splicing regulator 2)
- ARMCX2 (armadillo repeat containing X-linked 2)
- TACSTD2 (tumor associated calcium signal transducer 2)
- DNAJB1 (DnaJ heat shock protein family (Hsp40) member B1)
- AKR1B10 (aldo-keto reductase family 1 member B10)
- GADD45A (growth arrest and DNA damage inducible alpha)
- IGHD (immunoglobulin heavy constant delta)
- ATF5 (activating transcription factor 5)
- TRIB3 (tribbles pseudokinase 3)
- CEBPB (CCAAT enhancer binding protein beta)
- ARHGEF2 (Rho/Rac guanine nucleotide exchange factor 2)
- NR4A3 (nuclear receptor subfamily 4 group A member 3)
- DNAJB9 (DnaJ heat shock protein family (Hsp40) member B9)
- APOD (apolipoprotein D)
- SRSF7 (serine and arginine rich splicing factor 7)
- ARMCX1 (armadillo repeat containing X-linked 1)
- SLC3A2 (solute carrier family 3 member 2)
- HNMT (histamine N-methyltransferase)
- DUSP1 (dual specificity phosphatase 1)
- PCP4 (Purkinje cell protein 4)
- CXCL8 (C-X-C motif chemokine ligand 8)
- TP63 (tumor protein p63)
- TFAP2A (transcription factor AP-2 alpha)
- SIK1 (salt inducible kinase 1)
- TNFRSF17 (TNF receptor superfamily member 17)
- DDIT4 (DNA damage inducible transcript 4)
- POU2AF1 (POU class 2 homeobox associating factor 1)
- ANXA1 (annexin A1)
- MMP12 (matrix metallopeptidase 12)
- RGS2 (regulator of G protein signaling 2)
- LTF (lactotransferrin)
- DST (dystonin)
- FKBP11 (FKBP prolyl isomerase 11)
- TRIM29 (tripartite motif containing 29)
- SLAMF7 (SLAM family member 7)

Decreased expression (42):
ACTA2 AKAP7 APMAP ASPN C2CD5 CANT1 CCNF CDC20 CDH11 COL10A1 CX3CR1 CYTL1 DHCR24 DPYSL2 DPYSL3 DUSP7 ECH1 FAP GALNT11 GJA1 HMGB3 ICMT IMPA2 LAPTM4B MAGED1
MAN2B1 MMP11 NREP NUP210 PDLIM2 PODXL PON2 PSRC1 RGS4 RPS6KA1 SCNN1A SERPINE2 SKP2 TAGLN TNNT1 TRIM14 VGLL4
